# YES1 knockdown 96h A375

Organism: Homo sapiens
Source: Enrichr library L1000 Kinase and GPCR Perturbations
Set type: genes differentially expressed after knockdown, knockout, mutation or overexpression of the named gene
Resource: https://clue.io/

Up-regulated or higher (300):
CCDC30, DNAI4, KLHL4, RIOK3, MAPK11, MGC2752, NPTX2, GTF2H3, MFAP3L, CD6, PICK1, BFSP2, SCAND2P, MGAT4C, BRSK2, BUB1B, LGALS14, ADGRB1, PAPPA2, SCN8A, ZNF510, PRDM5, SYN2, CYRIA, RPS6KA5,
CDK17, B9D1, NOL10, CASP9, CASP2, ZNF407, IRF3, RNF41, KCNJ5, ADAMTS12, CHRNB4, NEUROG2, ARHGEF15, SLC12A6, LRRN2, VAV3, BMP10, OR7A5, KCNK13, DLK2, DCLRE1C, ZNF215, PBOV1, LRIG2, GRM5,
LOC100505960, HIF1A, N4BP2L2-IT2, HABP4, AFF2, ERCC4, IER3IP1, PPP5C, TAS2R3, PARVA, OPN1SW, RAP1GAP, ITGAV, INSL6, MGP, GPR21, GPR176, CRHR2, MRTFA, KIF5C, LOC100287483, ZNF440, SLC24A1, TGFB1, CD1B,
TBX2, SCN10A, SLC43A1, LTA4H, TOP6BL, KCNQ3, CEACAM4, PTGER1, PKDREJ, MCF2L2, POLM, SHC3, CCT5, OR1D2, FLJ11292, NCR2, HOOK2, TFIP11, GNAT2, GNB3, TEX13B, DKFZP434A062, DRC9, THRB, DAPP1,
OR10J1, USP22, CHST5, FGFR4, MED25, DYM, LRCH1, LCAT, IL1RAPL2, AGTR2, FDPS, GABRA3, KCNH1, TREX2, IFNA1, DNAJC4, TMEM156, ZC3H7B, HCN4, ANGPT4, GPR75, APAF1, GJA8, SLC2A4, RRAS,
TMEM106C, FAAP24, FRMPD4, CLCA4, B3GALT4, CEP192, ERICH1, CMKLR2, ITPK1, TBX1, TELO2, LDB3, RPGR, ELAC2, RNF24, EN1, PRKACA, TRPA1, C8ORF60, KLK15, ZBED4, MST1L, PTK2B, CHRNA6, ERCC2,
MOGAT2, FOXK2, PAX3, SLC8A1, IFT74, ZNF549, ZNF335, LUZP4, ZFP36, GON4L, TTLL5, STK4, LRP3, FCF1, DDX47, SUPT7L, GABRB2, MATN1, FRAS1, CYRIB, NOTCH1, RPS2P45, TAL1, SLAMF1, RMND1,
TRPC2, AKAP11, EDN2, KANSL1L, RUNX1, SPIN2A, KCTD17, ATP6V1C1, BRAP, XYLB, AXIN1, CA5A, KCNJ14, TAS2R16, CSNK1G1, OCLM, DSCR4, ARHGEF38, SNCB, PHLPP2, OR6A2, PRO2012, SLC22A13, COBL, CTIF,
KIAA1549L, CYP11B1, CNTFR, SPDEF, AVPR2, VPS54, TOR1A, KCND1, LCOR, TMEM143, MTNR1A, FAM215A, PTPN1, TRPC6, KIR2DL4, PUS7L, CKMT2, KXD1, NCOR1, MAP2K4, C1QTNF1, GOLGA6A, NOX3, MED20, ALX4,
HESX1, KPNA5, ZNF79, TIPRL, ZNF518A, SLC6A5, CEP41, FAM106A, FN3K, RARS2, MCM3AP, KCTD20, PSORS1C1, SLC6A7, KIT, NF1, PRKG1, KCNJ10, H4C7, HSPB3, CADM3, FGF5, SOX1, GPR162, SSTR3,
IFT27, ZNF770, KLHL35, ANP32CP, PRY, RAB2A, KLRA1P, NRDE2, CPNE6, SPTB, DRD5, PCDH11Y, OGA, FOXP3, LGALS3, GUCA2B, TEK, SMARCA2, DIPK2B, FCGR1A, KIAA1654, ATPAF2, AGBL3, ILKAP, METTL4,
RIC3, TRMT2A, DYNC2H1, TBX4, INPP5J, KLF15, BRD7, TRIM45, KCNA1, VEZT, SUPT5H, RECK, LPAL2, AVPR1A, PEX5L, BIN3-IT1, TP73, GNG13, FTO, LATS1, KLF17P1, KCNMB3, TTC22, EDA, ZNF10

Down-regulated or lower (300):
DEGS1 RBP3 PPP1R8 FOXRED2 SLC9A5 SLC25A20 ATP6AP2 RREB1 PANK4 PDLIM4 PSMD7 CD58 PIGQ CACNG1 GALNT11 CLPS TNFRSF21 THTPA OR7A10 KRT35 B3GNT2 S100A6 ATF7 RPS13 TFAP4
PHB2 EPHX3 AVL9 BRD7P3 SNX24 SLC25A36 GCDH SLC5A4 PQBP1 CDC20 ANO2 MRPL42 MAPRE3 ASIC1 TTTY2 TRAFD1 HMGCS1 GPR137 EEF1G ENTPD2 PRKAA1 CEP295 ARFIP2 TXNRD3 SLC33A1
CENPS BAD EXTL1 ARPP19 DNM2 ALDH1A3 TLX3 ABCD4 PYCR1 SNRNP200 ANKRD27 RPL30 FKBP3 TMEM97 CYLC1 NDUFA2 NECTIN1 HGFAC RPS25 FKBP6 RPS24 USP49 GPRIN2 BEND5 VTI1B
NMRK2 EEF1A1 SLC35B1 RND3 STAB1 TAFAZZIN NSDHL RRAGA XRCC6 KCNC2 CLEC2B DDX46 KLKB1 PMS2P1 LDHB ZNF41 BMAL2 OTULINL GPR135 CYTH1 SNAPC5 ARL5A MAFK ZMIZ1 CLPTM1
BTBD2 ACE GCC1 PPP2CA ARNT2 NAGLU SLC35A2 GUSB MRPL20 ICAM3 LAMB3 RPL41 ANXA2 UQCC1 EML3 PIGO LOC644450 HMOX2 GEMIN8 IAPP ERMP1 RPL23A ITGB5 DNAJC9 NDUFB1
RPLP0 ATP5MG KSR1 INS HR PEX16 ZNF384 HEMK1 GPKOW OSBPL10 RPL37 NIN GNG11 MAPKAPK3 RPL9 SIPA1 LDHAL6B ASAP3 STYXL1 RPS27 MAT2A HOXB3 PGAP6 HTRA2 RPLP1
CCR6 ATG9A RPL27 IFNA2 SUMO1 POLE3 PSMB6 SMC1A NDUFB6 CSF1 IP6K1 LHX5 RPS4X CYP2A13 KRTAP1-3 POLL PIWIL1 VIM PCSK7 GLT8D1 HEATR3 NCKIPSD CCDC22 TSNAX RPL32
HTR6 UPF3B GDE1 NDUFA9 OXA1L RAP1GDS1 OR2J2 DOK4 RER1 PCSK6 RPS15A TMEM80 GJA1 SCNN1G SP3P CPS1-IT1 FEV SDHB FOXA1 CPLX2 UBE4B STAMBPL1 CCDC198 ERG28 IFNA6
PACS1 SLC16A5 DUS1L MYBPC3 C2CD5 NDC1 CEBPZ TXLNGY SLC4A2 TUBA1B CDKL5 WNT8B RPS10 RCE1 COMMD4 PICALM SLC29A2 CSTF2 DPH2 NUBP2 DNM1 RPS3A DDRGK1 C13ORF41 UNC93B1
SDR39U1 C1D F12 S100A13 CHRD SS18L2 AKIRIN2-AS1 GNAS RPL7A ADAM17 NR2F6 TMED1 MEN1 UROS CHRNB3 PIN1P1 RPL19 ATF6B ANKMY1 TUBA1C INCENP TBX6 STAMBP DDT OR7E24
FAM3A NSUN5P2 AVP PEX5 CPA1 LOC100129250 RPS18 MRPL33 ASPSCR1 SLC22A6 TRGV5 PIGV RPN2 HSD17B10 RPL22 UNC5C AAAS MED28 HADHA MYCBP FAM66D CRYGC PCDHA9 NDUFAB1 PGRMC1
PRPS1L1 CCDC28B ASF1B PNLIPRP1 NAA60 RDH8 OTUD7B ULK4 NSL1 CCDC85B ZBTB25 PCNA PLA2G4A ZP2 RPS6 CFL1 SDHA SLC30A4 ALG8 HSF2 RPL13A TK1 ABCB8 ASTE1 PFN1
